# PHB (DataSet_03_211)

Organism: Homo sapiens
Source: KnockTF
Method: differential expression after knockdown or knockout of a transcription factor or cofactor; direction is not given

Most changed genes, in the source's order (500):
LY96, SGCG, DPPA5, TWIST1, MGAM, IL32, SERPINE1, NPPB, THSD7A, GJB6, CCDC63, COL17A1, MMP10, GREM1, EBI3, FLNC, LIX1, MAP2, COL9A1, ANXA1, SFTA1P, PAG1, IGFBP7, GPR87, BHLHE40,
TNC, HSD11B2, GDF15, MFAP5, TAC1, PTHLH, MYOF, CCDC92, GJB2, IGFBP5, IGSF11, ADAMTS5, CDA, FOXL1, UGT2B4, CCR7, PRSS23, FOXD1, COL12A1, NIPAL4, TMPRSS11E, C7orf57, CRYBB1, CDKN2B, CER1,
GLIPR1, SDSL, RASGRP1, ST6GALNAC6, MAGEB1, NPTX1, VGLL3, TMEM71, EPAS1, MYBPC2, NT5E, ULBP2, WNT5A, CXCL14, UCN2, MSTN, CTCFL, MAGI2, HESX1, NAT2, GATA3, DMP1, LOX, HSPB8, PPFIA4,
SPAG1, BNC1, NOX4, LY6K, RBM24, ANKRD1, HMOX1, LAMP3, GBP3, GARIN1B, RMST, UPP1, CAV2, CLIP4, RHOH, SLC35D3, C3, COL7A1, ISL2, AFP, TBC1D9, TDRD12, FOSL2, CHP2, SLC38A4,
GALNTL5, CLIC2, KIAA0319, MYOCD, SLC1A4, PEAR1, RBM20, PLK2, ALPK2, CSRP1, ADM, GDF3, SEMA3C, CPM, CYP26A1, MICAL2, NPFFR2, COL8A1, LIMCH1, P2RX3, H2BC11, CAV1, LINC01553, FGF4, NRTN,
APOBEC3G, KIAA0408, SCN3B, IL11, SLC46A3, NQO1, SERPINB7, SELE, ANXA3, CDH6, FAM20A, ADGRL4, TOX2, CD44, CDKN1A, AHNAK, C11orf96, CD52, CLEC4G, DDIT3, NPW, GADD45A, GKN1, PLAU, WNT7A,
CPEB2, ACTG2, LMO2, TMEM40, ANKRD33B, GALR1, FCMR, S100A6, ANKRD35, SYTL5, TRPC6, PHB1, RHOB, TECRL, DUSP2, CRIP3, HHAT, NCF2, SYTL2, MRGPRF, ZFHX3, DACH1, C14orf132, PALLD, ACTA2,
HLA-DRA, RHOU, ACTC1, RPRML, H2AC6, PDE1C, PSTPIP2, GPRC5A, H4C8, F3, MYH4, WNT9A, RAP1A, MVP, TRIB3, TRIM54, EFNA3, AXL, KIT, LGSN, SLC24A3, LGALS1, CAPN2, CSGALNACT1, H2BC17,
H2BC12, CD1D, CXCL12, EEF2KMT, MAP1B, S1PR5, TEKT3, EYA2, WNK4, CIMAP1C, PPM1N, FBN1, CHST9, CDH13, F2RL2, SPATA18, CH25H, PRR5L, DSG3, HES4, GPAT3, CRYBA4, CDY1, IL1A, BEND6,
DYDC2, BST1, ABCB4, COL5A1, TTC29, PTPRH, EFHC2, BCHE, FABP6, NTN4, IL2, LOC100268168, NRARP, FOXE1, HDAC9, VEGFC, IGFBP6, PRNP, FAM162B, KIRREL2, OR2W1, H2BC5, PTPN20, TTLL6, AFAP1L2,
ELOVL3, CD19, IL26, SLITRK1, CLDND2, ATP2B4, SEMG2, MCAM, GOLGA6L6, SLITRK5, TAS2R5, KRTAP4-3, H2BC4, CLDN4, SUN3, LRG1, RNF133, TTYH1, MMP1, ALDH5A1, GAS1, CYP2A13, USHBP1, SLCO4A1, NXF5,
CXCL3, EGR1, CRTAM, TMEM61, HLA-DPB2, ANXA2P2, CSH1, CNN1, GAGE1, CCNO, CLC, ATP1A2, SFTA3, KCND2, LGI2, ESAM, COL1A2, UPK1A, FGF8, LAMB3, SFN, ID3, PNPLA1, IL23A, LOC285419,
KCNA4, CLU, INHBE, IFNA4, PAPPA, FZD2, MYH1, MITF, SLC7A5, PYGB, DNER, IZUMO2, MOGAT1, PIM2, EDN1, HOXA2, KHDRBS2, AANAT, SMYD2, RNF148, FCAMR, SOX30, NRP2, HPD, PLAT,
TAGLN2, FJX1, FOSL1, CDKN2A, OTX2, FGF1, AIF1, LTBP2, DIRC1, ABLIM3, SPIB, RYR3, MAGEB3, MOCOS, ZYG11A, IER5, LCP1, CHRND, RAB9BP1, SULF2, ST8SIA2, DNAJB7, TRAT1, LPAR3, B3GAT1,
KRT80, CR2, RNF112, PTPRM, LHX8, DMBX1, PCDHB11, UCMA, SCN9A, SULF1, CBLC, CHRNA9, HOXC5, TCEAL2, STOM, GRHL3, FILIP1L, ANXA2P1, NDRG1, SLC1A6, SVEP1, OR2C3, CD109, LONRF2, DPPA2,
DNM3, HYAL1, FAM43A, FAM187B, PRR19, ACADL, GRIK4, ACSBG1, CRHBP, FGFR4, CDC42EP5, DYDC1, RASL11B, CABP2, IFNA8, CAMKV, LMNA, ADAM3A, TEX14, SCNN1G, PCDHAC2, TRIM22, NIBAN1, NECAB1, COX7A1,
ZNF521, GNA15, PLCH1, HPDL, ADAMTS8, LMOD2, PRDM1, ECRG4, WLS, STMN2, C10orf71, BST2, FOXC2, DMRT1, MYL7, MIR205, MAP4K1, PCSK9, AHNAK2, CRLF1, PLEC, ALDOC, RGS20, SCGB3A1, TTLL7,
ACTA1, TIMP3, RUNX2, POLH, CNDP1, H3C11, G0S2, INSM1, WIF1, KANK4, MYL2, ADAM9, MNS1, AK5, POMC, KLF6, TDRD6, ADAM19, CALR3, DNM1P41, SMTNL2, LDB2, LPAR4, MAP2K6, GLIS3,
TNFRSF17, TBL1Y, SPINK2, LOC145845, GCM1, CCDC102B, ILDR2, CAMK2D, ENHO, IFFO2, TCP11, ANO4, RRAD, STAC, KCNE2, MATN3, KCNE1, FOXQ1, LMCD1, PLEKHH2, GLP2R, COL1A1, SYN3, HBQ1, DUSP10,
SOCS2, PRKAG2, IMPG2, XKR4, SLC6A14, RTN1, GSTA3, MAOA, SNCAIP, DDR2, POU6F2, CA5B, OLFM3, PTPRZ1, ATF3, NAPSB, KIF1A, TEX12, SIPA1L2, SPHK1, HS6ST3, ZNF208, COL11A1, FOLH1B, PDE4B
